Organism: Homo sapiens
Source: Enrichr library LINCS L1000 Chem Pert
Set type: genes differentially expressed after treatment with a drug or compound
Resource: https://clue.io/

Up-regulated or higher (41):
- ARHGEF17 (Rho guanine nucleotide exchange factor 17)
- PPP2R5D (protein phosphatase 2 regulatory subunit B'delta)
- HEBP1 (heme binding protein 1)
- HLF (HLF transcription factor, PAR bZIP family member)
- PKP3 (plakophilin 3)
- HADHB (hydroxyacyl-CoA dehydrogenase trifunctional multienzyme complex subunit beta)
- ZSCAN12 (zinc finger and SCAN domain containing 12)
- CMPK1 (cytidine/uridine monophosphate kinase 1)
- C1orf54 (chromosome 1 open reading frame 54)
- AURKA (aurora kinase A)
- NALF2 (NALCN channel auxiliary factor 2)
- ASF1B (anti-silencing function 1B histone chaperone)
- ADSL (adenylosuccinate lyase)
- CD6 (CD6 molecule)
- ASMT (acetylserotonin O-methyltransferase)
- CALM1 (calmodulin 1)
- SIKE1 (suppressor of IKBKE 1)
- NOSIP (nitric oxide synthase interacting protein)
- B3GALT1 (beta-1,3-galactosyltransferase 1)
- CASP10 (caspase 10)
- CREB1 (cAMP responsive element binding protein 1)
- HCG4 (HLA complex group 4)
- HLTF (helicase like transcription factor)
- CCDC81 (coiled-coil domain containing 81)
- ABCD3 (ATP binding cassette subfamily D member 3)
- SMYD3 (SET and MYND domain containing 3)
- GYS1 (glycogen synthase 1)
- CTBP2 (C-terminal binding protein 2)
- AK2 (adenylate kinase 2)
- UTP25 (UTP25 small subunit processome component)
- CORO1A (coronin 1A)
- BGN (biglycan)
- CPNE3 (copine 3)
- APEH (acylaminoacyl-peptide hydrolase)
- GNAS (GNAS complex locus)
- ADH5 (alcohol dehydrogenase 5 (class III), chi polypeptide)
- GAPDH (glyceraldehyde-3-phosphate dehydrogenase)
- TAF1D (TATA-box binding protein associated factor, RNA polymerase I subunit D)
- EPAS1 (endothelial PAS domain protein 1)
- CLN5 (CLN5 lysosomal BMP synthase)
- DOCK6 (dedicator of cytokinesis 6)

Down-regulated or lower (16):
- PHKA1 (phosphorylase kinase regulatory subunit alpha 1)
- TM4SF1 (transmembrane 4 L six family member 1)
- CD24 (CD24 molecule)
- KPNA6 (karyopherin subunit alpha 6)
- USP15 (ubiquitin specific peptidase 15)
- KRT4 (keratin 4)
- NOX4 (NADPH oxidase 4)
- ACAA2 (acetyl-CoA acyltransferase 2)
- MARS1 (methionyl-tRNA synthetase 1)
- DR1 (down-regulator of transcription 1)
- AP2S1 (adaptor related protein complex 2 subunit sigma 1)
- ANGPT2 (angiopoietin 2)
- SOS2 (SOS Ras/Rho guanine nucleotide exchange factor 2)
- MAP3K4 (mitogen-activated protein kinase kinase kinase 4)
- COPZ1 (coat protein complex I subunit zeta 1)
- NPRL3 (NPR3 like, GATOR1 complex subunit)

Gene list: CPC008 PC3 24H-ncgc00161876-06-10.0
